Gene list: CPC010 VCAP 24H-BRD-K70977695-10.0
Species: Homo sapiens
Database: Enrichr library LINCS L1000 Chem Pert
Set type: genes differentially expressed after treatment with a drug or compound
Resource: https://clue.io/

Up-regulated or higher (38):
- ACTL7A (actin like 7A)
- ADH5 (alcohol dehydrogenase 5 (class III), chi polypeptide)
- ALG12 (ALG12 alpha-1,6-mannosyltransferase)
- APBA1 (amyloid beta precursor protein binding family A member 1)
- ARIH1 (ariadne RBR E3 ubiquitin protein ligase 1)
- BCKDK (branched chain keto acid dehydrogenase kinase)
- BLK (BLK proto-oncogene, Src family tyrosine kinase)
- BMP10 (bone morphogenetic protein 10)
- C1orf35 (chromosome 1 open reading frame 35)
- CD47 (CD47 molecule)
- CHRNA9 (cholinergic receptor nicotinic alpha 9 subunit)
- CLDN15 (claudin 15)
- CPN2 (carboxypeptidase N subunit 2)
- CRYGC (crystallin gamma C)
- CYP51A1 (cytochrome P450 family 51 subfamily A member 1)
- DAXX (death domain associated protein)
- DICER1 (dicer 1, ribonuclease III)
- DMWD (DM1 locus, WD repeat containing)
- EBNA1BP2 (EBNA1 binding protein 2)
- EDA2R (ectodysplasin A2 receptor)
- EPOR (erythropoietin receptor)
- EXT1 (exostosin glycosyltransferase 1)
- GRID2 (glutamate ionotropic receptor delta type subunit 2)
- NPEPL1 (aminopeptidase like 1)
- PKLR (pyruvate kinase L/R)
- PPARG (peroxisome proliferator activated receptor gamma)
- PPP1R17 (protein phosphatase 1 regulatory subunit 17)
- REEP4 (receptor accessory protein 4)
- RPA1 (replication protein A1)
- RPL18 (ribosomal protein L18)
- RREB1 (ras responsive element binding protein 1)
- RRP8 (ribosomal RNA processing 8)
- SLC14A2 (solute carrier family 14 member 2)
- SOX11 (SRY-box transcription factor 11)
- STXBP2 (syntaxin binding protein 2)
- TBC1D31 (TBC1 domain family member 31)
- WNT7A (Wnt family member 7A)
- WSB2 (WD repeat and SOCS box containing 2)

Down-regulated or lower (9):
AMZ2, CCZ1, DLEC1, DMAC2, DSG2, LMX1B, P2RY13, PSD4, RTN3
